Organism: Homo sapiens
Source: Enrichr library LINCS L1000 CRISPR KO Consensus Sigs
Set type: genes differentially expressed after knockdown, knockout, mutation or overexpression of the named gene
Resource: https://maayanlab.cloud/sigcom-lincs/#/Download

Up-regulated or higher (246):
AAMDC, ABHD4, ACAA1, ACAA2, ACTN1, ACTN4, ADM, AGT, AKIRIN1, ALB, ALDOA, ANPEP, ANXA10, ANXA3, ANXA4, APOH, ARHGEF12, ASL, ATF3, ATG2A, ATP5F1D, ATP6V0B, AZGP1, BAG1, BBOX1,
BCL3, BDH2, BGN, BHMT, BHMT2, BID, BOP1, BST2, C4BPB, CA2, CASP4, CBX4, CCN1, CD55, CDA, CDC34, CDKN1A, CEMIP, CFB, CFI, CHI3L1, CHST15, CIAO3, CIB1, CLNS1A,
CLTB, CLU, CNN2, COL10A1, COL11A1, COL5A1, COMP, CPNE1, CRIP1, CSRP2, CTNND1, CTSZ, CXCL12, CXCL8, DBN1, DEFB1, DENND5A, DNAJC22, DNMT3A, DOK5, DPYS, DRAM1, DSE, DUSP2, DYNLT1,
EAPP, ELK3, ENOPH1, EPB41L1, EPS8L2, ETS2, EVL, EXOSC4, FHIT, FHL2, FKBP14, FOSL2, FOXD1, FPR1, FSCN1, GAMT, GAS1, GATM, GBP1, GBP2, GC, GCH1, GPX1, GPX4, GRAMD2B,
GRWD1, GSTM3, GUK1, HMOX1, HPD, HSF1, HSPA4L, IFI30, IFIT3, IFITM2, IFITM3, IFRD2, IL1RN, IL7R, IPO13, IRF7, ITM2C, JMJD6, JUP, KDSR, KLF2, KRT16, KRT7, KRTAP1-1, LAMB3,
LGALS4, LOX, LOXL2, LRRC15, LRRFIP1, LST1, LTF, LYPD1, LYZ, MAGEA3, MAL, MARCKSL1, MET, MFAP5, MT1H, MT1X, MTRR, MVP, MXRA5, MXRA7, MYO6, NAT1, NDEL1, NINJ1, NNMT,
NSMF, ORM1, OSBPL3, PCK1, PDGFC, PDLIM7, PDZK1IP1, PFKFB3, PGGHG, PHLDA2, PI3, PIPOX, PITX1, PLIN3, PLK2, PLK3, PLOD2, PLS3, PLSCR3, PLXNB2, POLD4, POLR2I, POLR3D, POSTN, PRRG1,
PTTG1IP, PWWP3A, PXDN, R3HDM4, RBM34, RBP4, RCAN1, RGS1, RGS2, RHOBTB1, RHOD, RIDA, RPS27L, S100A12, S100A2, S100A7, S100A8, S100A9, SAMSN1, SBNO2, SCAF11, SCAMP4, SCO2, SDC2, SDC4,
SEMA3B, SERPINA1, SERPINA5, SERPINB1, SERPINH1, SGK1, SLC1A1, SLC20A1, SLC39A14, SLPI, SMCO4, SPATA20, ST3GAL1, SULF1, SYNDIG1, TAF10, TBC1D9, TCN1, TFF2, TGFB1, THBS1, THY1, TIMM13, TIMM8B, TIMP3,
TMEM45A, TNFRSF10B, TNFRSF11B, TNFRSF12A, TNFSF10, TNFSF13, TP53I3, TPM4, TRIP6, TSC22D3, UPP1, VCAM1, VDAC1, VILL, VPS37B, VTN, XAF1, ZMAT3, ZNF281, ZNF91, ZYX

Down-regulated or lower (246):
A2M, ABCA1, ACACA, ACKR1, ACSL5, ACTG2, ADH1B, AGR2, ALDH1A2, AMMECR1, ANO10, AOC3, APLP2, APOD, AQP1, ARHGAP6, ARL4A, ASPM, ATP8A1, BCLAF1, C7, CADM1, CANX, CARMIL1, CAV1,
CCDC47, CCNA2, CCNB1, CCNB2, CCND2, CD1E, CD36, CDC45, CDH1, CENPF, CEP55, CFD, CHEK2, CHGB, CHRDL1, CIT, CLCA1, CNN1, CNTN1, COL1A2, COL21A1, COL4A5, COL4A6, CPA3, CYP1B1,
CYP4B1, DACH1, DBF4, DEFA5, DEFA6, DEGS1, DEK, DES, DESI2, DHRS11, DKK1, DKK3, DLG5, DLK1, DNA2, DNMBP, DPYSL3, EFNB2, ELF5, ENC1, ENPP4, EPCAM, ERMP1, EXPH5, FABP4,
FABP7, FAM107A, FCGBP, FERMT1, FGR, FOSB, FRZB, FXYD6, FZD10, GABRP, GALC, GAPDH, GEM, GLO1, GNAL, GNAQ, GNPTAB, GPM6A, GPM6B, GREB1, GSE1, HBB, HELLS, HLA-DOB, HNRNPA3,
HNRNPH3, HOPX, HS3ST1, HSPA8, ID1, IFITM1, IFT57, IGF1, IGFBP2, IGFBP5, IL13RA2, IL27RA, IL33, INAVA, IRS2, ISOC1, JCHAIN, KIF11, KIF14, KIF20A, KLF4, KLF5, KLK2, KLK3, LAMP3,
LCP1, LEPR, LGALS1, LGR5, LMO3, LMOD1, LONP2, LPCAT1, LYVE1, MAF, MAOA, MAP2K6, MATN2, MED13L, MFAP4, MFHAS1, MGP, MID1, MMP1, MMP10, MMP12, MRPS16, MRTFB, MSMB, MYH11,
MYLK, NAP1L1, NCALD, NCAM1, NDNF, NEDD9, NES, NFASC, NFATC3, NFIB, NR2F2, NTS, NUCKS1, OLFM1, OLFM4, OSR2, PARM1, PCLO, PCP4, PCSK1, PDZRN3, PDZRN4, PKIA, PLA2G2A, PLCB1,
PLN, POLG2, PPP3CA, PPP3CB, PRKCB, PRUNE2, PSIP1, PTCH1, PTGDS, PTHLH, PTPRZ1, QPCT, R3HDM2, RAI2, RALGPS1, RARRES1, REV3L, RNASE1, RNFT2, RRM2, RTN1, SCGB1A1, SCN3A, SEMA3C, SERINC5,
SETD5, SFTPA2, SFTPB, SFTPC, SHROOM2, SI, SLC16A6, SLC24A3, SLC25A5, SLC26A2, SLC6A15, SMC1A, SMC2, SOX17, SPARCL1, SPON1, SRPX, SSX1, STK26, SYT1, TATDN2, TBL1XR1, TBX3, TCF4, TCF7,
TFAP2C, TFF3, TFPI2, TGFBR3, TGM2, TM9SF3, TMEM100, TMEM254, TMSB15A, TNXB, TSPAN7, TUBB, TXNIP, USP7, VEZF1, VWF, WFDC1, WFS1, XK, ZFPM2, ZNF589

Set: ZCCHC12
